Organism: Homo sapiens
Source: Harmonizome dataset LINCS L1000 CMAP Chemical Perturbation Consensus Signatures
Set type: small molecule perturbation
Association: gene-small molecule associations by differential expression of gene following small molecule perturbation
Measurement: gene expression by L1000 assay

Increased expression (33):
- SURF1 (SURF1 cytochrome c oxidase assembly factor)
- HSD17B10 (hydroxysteroid 17-beta dehydrogenase 10)
- STAT5B (signal transducer and activator of transcription 5B)
- PMM1 (phosphomannomutase 1)
- CLTC (clathrin heavy chain)
- DRD2 (dopamine receptor D2)
- CTSV (cathepsin V)
- NGRN (neugrin, neurite outgrowth associated)
- IKZF1 (IKAROS family zinc finger 1)
- PDP1 (pyruvate dehydrogenase phosphatase catalytic subunit 1)
- RPS5 (ribosomal protein S5)
- DUSP3 (dual specificity phosphatase 3)
- MTNR1A (melatonin receptor 1A)
- STEAP4 (STEAP4 metalloreductase)
- COPS6 (COP9 signalosome subunit 6)
- DCAF13 (DDB1 and CUL4 associated factor 13)
- NME1 (NME/NM23 nucleoside diphosphate kinase 1)
- DDX18 (DEAD-box helicase 18)
- SDC4 (syndecan 4)
- PTRH2 (peptidyl-tRNA hydrolase 2)
- CKS2 (CDC28 protein kinase regulatory subunit 2)
- IL33 (interleukin 33)
- CD82 (CD82 molecule)
- LMO7 (LIM domain 7)
- PAX5 (paired box 5)
- TRIM2 (tripartite motif containing 2)
- SCGB1A1 (secretoglobin family 1A member 1)
- KRT4 (keratin 4)
- DNAAF8 (dynein axonemal assembly factor 8)
- PPIH (peptidylprolyl isomerase H)
- SCTR (secretin receptor)
- ZNF552 (zinc finger protein 552)
- TP63 (tumor protein p63)

Decreased expression (54):
- ELOVL6 (ELOVL fatty acid elongase 6)
- MAPKAPK3 (MAPK activated protein kinase 3)
- SLC1A4 (solute carrier family 1 member 4)
- ATMIN (ATM interactor)
- PTK2 (protein tyrosine kinase 2)
- ELOVL2 (ELOVL fatty acid elongase 2)
- MAST2 (microtubule associated serine/threonine kinase 2)
- NPTXR (neuronal pentraxin receptor)
- HAPLN1 (hyaluronan and proteoglycan link protein 1)
- LYN (LYN proto-oncogene, Src family tyrosine kinase)
- ATP1A2 (ATPase Na+/K+ transporting subunit alpha 2)
- FUT9 (fucosyltransferase 9)
- SLCO1C1 (solute carrier organic anion transporter family member 1C1)
- CNOT6 (CCR4-NOT transcription complex subunit 6)
- NRG2 (neuregulin 2)
- ADRB1 (adrenoceptor beta 1)
- ANKRD1 (ankyrin repeat domain 1)
- REG1A (regenerating family member 1 alpha)
- APLP1 (amyloid beta precursor like protein 1)
- SEZ6L2 (seizure related 6 homolog like 2)
- BRINP2 (BMP/retinoic acid inducible neural specific 2)
- NLGN4X (neuroligin 4 X-linked)
- PRL (prolactin)
- REPIN1 (replication initiator 1)
- HSPA8 (heat shock protein family A (Hsp70) member 8)
- MAP2 (microtubule associated protein 2)
- GMCL1 (germ cell-less 1, spermatogenesis associated)
- SRY (sex determining region Y)
- CSH1 (chorionic somatomammotropin hormone 1)
- TM9SF3 (transmembrane 9 superfamily member 3)
- KIF11 (kinesin family member 11)
- CYTH4 (cytohesin 4)
- CSHL1 (chorionic somatomammotropin hormone like 1)
- ZDHHC14 (zDHHC palmitoyltransferase 14)
- RBKS (ribokinase)
- OPN3 (opsin 3)
- DTNA (dystrobrevin alpha)
- TCF25 (TCF25 ribosome quality control complex subunit)
- HSPA12A (heat shock protein family A (Hsp70) member 12A)
- SRGAP3 (SLIT-ROBO Rho GTPase activating protein 3)
- MKNK1 (MAPK interacting serine/threonine kinase 1)
- SLC29A3 (solute carrier family 29 member 3)
- MYO16 (myosin XVI)
- PRSS21 (serine protease 21)
- DPF3 (double PHD fingers 3)
- SEMA4G (semaphorin 4G)
- ACTR8 (actin related protein 8)
- GFI1 (growth factor independent 1 transcriptional repressor)
- BMP7 (bone morphogenetic protein 7)
- SIN3B (SIN3 transcription regulator family member B)
- PHLPP2 (PH domain and leucine rich repeat protein phosphatase 2)
- NPAS3 (neuronal PAS domain protein 3)
- RGS19 (regulator of G protein signaling 19)
- ARHGAP17 (Rho GTPase activating protein 17)

Gene set: BRD-K74236049
